Balsalazide (sodium hydrate)_NCI-H23
Homo sapiens, Harmonizome dataset Tahoe Therapeutics Tahoe 100M Perturbation Atlas

Balsalazide (sodium hydrate) perturbation in NCI-H23 cell line (Tahoe Therapeutics)

Set type: drug perturbation
Association: gene-drug perturbation associations by differential expression of gene following drug perturbation
Measurement: gene expression by RNA-seq

Increased expression (100):
- SLC2A3 (solute carrier family 2 member 3)
- ERRFI1 (ERBB receptor feedback inhibitor 1)
- HSPA5 (heat shock protein family A (Hsp70) member 5)
- AKAP12 (A-kinase anchoring protein 12)
- EEF2 (eukaryotic translation elongation factor 2)
- ERO1A (endoplasmic reticulum oxidoreductase 1 alpha)
- HSP90B1 (heat shock protein 90 beta family member 1)
- COPA (coat protein complex I subunit alpha)
- EEF1A1 (eukaryotic translation elongation factor 1 alpha 1)
- PDE4D (phosphodiesterase 4D)
- ZCCHC7 (zinc finger CCHC-type containing 7)
- ITPR2 (inositol 1,4,5-trisphosphate receptor type 2)
- PRELID2 (PRELI domain containing 2)
- POLR2A (RNA polymerase II subunit A)
- OGA (O-GlcNAcase)
- RERE (arginine-glutamic acid dipeptide repeats)
- SCD (stearoyl-CoA desaturase)
- CAMTA1 (calmodulin binding transcription activator 1)
- GFPT1 (glutamine--fructose-6-phosphate transaminase 1)
- AFF3 (ALF transcription elongation factor 3)
- KDM2A (lysine demethylase 2A)
- MACF1 (microtubule actin crosslinking factor 1)
- PCBP2 (poly(rC) binding protein 2)
- FAM168A (family with sequence similarity 168 member A)
- TLN1 (talin 1)
- ENO1 (enolase 1)
- GRAMD1B (GRAM domain containing 1B)
- PRKCE (protein kinase C epsilon)
- GOLGB1 (golgin B1)
- CANX (calnexin)
- ATP11A (ATPase phospholipid transporting 11A)
- PHF21A (PHD finger protein 21A)
- KMT2E (lysine methyltransferase 2E (inactive))
- KCNMA1 (potassium calcium-activated channel subfamily M alpha 1)
- UBE2H (ubiquitin conjugating enzyme E2 H)
- PGK1 (phosphoglycerate kinase 1)
- PPFIBP1 (PPFIB scaffold protein 1)
- SRRM2 (serine/arginine repetitive matrix 2)
- AKAP9 (A-kinase anchoring protein 9)
- UBC (ubiquitin C)
- P4HA1 (prolyl 4-hydroxylase subunit alpha 1)
- TPM3 (tropomyosin 3)
- PYGL (glycogen phosphorylase L)
- KMT2C (lysine methyltransferase 2C)
- CALR (calreticulin)
- THSD4 (thrombospondin type 1 domain containing 4)
- DYNC1H1 (dynein cytoplasmic 1 heavy chain 1)
- MYH9 (myosin heavy chain 9)
- MKLN1 (muskelin 1)
- KDM3A (lysine demethylase 3A)
- SNRNP200 (small nuclear ribonucleoprotein U5 subunit 200)
- HSPA8 (heat shock protein family A (Hsp70) member 8)
- AGAP1 (ArfGAP with GTPase domain, ankyrin repeat and PH domain 1)
- RAB6A (RAB6A, member RAS oncogene family)
- ASH1L (ASH1 like histone lysine methyltransferase)
- MCL1 (MCL1 apoptosis regulator, BCL2 family member)
- PREPL (prolyl endopeptidase like)
- CHD1L (chromodomain helicase DNA binding protein 1 like)
- MBD5 (methyl-CpG binding domain protein 5)
- P4HB (prolyl 4-hydroxylase subunit beta)
- SND1 (staphylococcal nuclease and tudor domain containing 1)
- PRKDC (protein kinase, DNA-activated, catalytic subunit)
- GOLGA4 (golgin A4)
- OGT (O-linked N-acetylglucosamine (GlcNAc) transferase)
- FMNL2 (formin like 2)
- PDE10A (phosphodiesterase 10A)
- HELZ (helicase with zinc finger)
- PLEC (plectin)
- FAM13A (family with sequence similarity 13 member A)
- EIF2AK3 (eukaryotic translation initiation factor 2 alpha kinase 3)
- GBE1 (1,4-alpha-glucan branching enzyme 1)
- MGAT5 (alpha-1,6-mannosylglycoprotein 6-beta-N-acetylglucosaminyltransferase)
- ADAR (adenosine deaminase RNA specific)
- ANKRD36 (ankyrin repeat domain 36)
- ERC1 (ELKS/RAB6-interacting/CAST family member 1)
- RSF1 (remodeling and spacing factor 1)
- HSP90AB1 (heat shock protein 90 alpha family class B member 1)
- BHLHE40 (basic helix-loop-helix family member e40)
- MDGA2 (MAM domain containing glycosylphosphatidylinositol anchor 2)
- ESYT2 (extended synaptotagmin 2)
- WWOX (WW domain containing oxidoreductase)
- RICTOR (RPTOR independent companion of MTOR complex 2)
- NAMPT (nicotinamide phosphoribosyltransferase)
- KRT18 (keratin 18)
- SEC31A (SEC31 homolog A, COPII component)
- XPO1 (exportin 1)
- PPME1 (protein phosphatase methylesterase 1)
- PKM (pyruvate kinase M1/2)
- SMG1 (SMG1 nonsense mediated mRNA decay associated PI3K related kinase)
- LATS2 (large tumor suppressor kinase 2)
- H1-0 (H1.0 linker histone)
- PDIA4 (protein disulfide isomerase family A member 4)
- BBX (BBX high mobility group box domain containing)
- JAK1 (Janus kinase 1)
- CTNNA1 (catenin alpha 1)
- PRPF8 (pre-mRNA processing factor 8)
- LMAN1 (lectin, mannose binding 1)
- UBAP2L (ubiquitin associated protein 2 like)
- SSH2 (slingshot protein phosphatase 2)
- PCLO (piccolo presynaptic cytomatrix protein)

Decreased expression (100):
TFPI2 VIM GAPDH TMSB10 YBX3 PTMA TXNRD1 EGR1 SLC38A2 TPT1 MT2A IFI6 NAP1L1 PHLDB2 STAT1 SRGAP1 NABP1 TOP2A CENPF HMGA2 KPNA4 DDX5 EIF5B RPL23 CALM2
YWHAB HSP90AA1 KLF6 TM4SF1 PNPT1 LOC102724023 HNRNPA2B1 HLA-B RPL9 RPL35A SMC4 RPL26 ASPM MYL12B SFPQ SMURF2 PMP22 TUBA1C DNAH14 IER3 PTPN12 SPRED2 VCL RPS8 RIGI
RPS6 TUBA1B CBX3 RPL12 RPS24 HSPD1 IFIH1 WNT2B OSMR ZC3HAV1 TFPI SLC4A7 HERC4 CENPE THADA ARL6IP1 PARP14 RAD21 PLSCR1 MYL12A DOCK3 CDK17 RPL19 RPL11 CHD4
SCLT1 RASAL2 EIF2AK2 AFG2A PHLDA1 ZNFX1 RPS21 MT1X RRM2 RPL34 RBBP6 NFE2L2 TPI1 BZW1 RPS19 ZSWIM6 RPLP0 VDAC1 FHL2 MIDN STC1 S100A6 ATP2B1 HNRNPH1 HMGA1
